Omomyc Blunts Characteristic Myc-Dependent GSE77328 2
Homo sapiens, Enrichr library RNAseq Automatic GEO Signatures Human

Study: GSE77328
Set type: genes differentially expressed between conditions of a GEO RNA-seq study

Up-regulated or higher (250):
SGSM1, LLNLF-176F2.1, ZNF557, TEF, FAM86B1, TRIM54, RP11-34P13.15, RPL23AP87, AP5Z1, ZMAT3, WASHC2C, UCN, SULT1A3, RORA, TMEM86A, ZNF436, VTI1A, RSKR, PCSK5, C3, ATG12, ZNF556, ASS1, SARM1, SEMA5A,
ZNF239, NPIPB4, RPA4, DNAAF11, NR4A3, SELENOS, LTB4R, CDC14A, CLIC2, ADAMTS17, ZCCHC8, CDC42BPG, PMS2P3, QTRT1, PRR22, SOX8, FOSB, SLC16A12, DZANK1, TRIM15, CYRIA, PLXNA3, PLEKHA8P1, PRR5-ARHGAP8, MMP25,
VPS33B, OSER1, LRP5L, COX14, GOLGA2P5, SLC22A23, TMEM191C, SCN4A, MIB2, WDR45, OVGP1, SCRT1, CTSF, RBM48, RP4-583P15.15, BICDL1, SLC6A12, EBAG9, ANKLE2, FAM182B, ASPHD1, GGT7, NGFR, PSD, RP11-673C5.1,
GNG4, ARRDC4, FHAD1, ZNF23, DMAP1, SLC22A4, MMP13, BEX4, BEX2, CFAP119, SYN1, AL023875.1, TMEM86B, SNAPC1, ANO9, RBP4, RAPGEF3, KLF15, ZHX2, TTLL3, TMEM191B, INPP5D, ZFP30, GNPTG, DGAT2,
CTRL, GTF3A, ZNF555, ERFE, TAFA4, MPP3, UCN2, TSPEAR, SLC9A5, AMPD3, AGPAT4, TFEB, FAM186B, FOS, ANKLE1, SNAI1, PITPNC1, CD99P1, DNAH17, CRY2, TXNDC16, CHMP4B, SLC27A1, ARHGAP26, AC005077.14,
GRAMD1B, ZNRF2, ARID4B, SNX18P12, USP27X, ERO1B, AFG1L, PLCG2, DEPTOR, NUP62CL, IL11, MELTF, ENDOG, YPEL2, FAM174A, ANKRD20A5P, GCH1, GTF2IP20, CDO1, FBXO32, STC2, ACHE, TFAP2E, ZNF669, RNF39,
CCDC144NL, PSTPIP2, CH17-53B9.2, ESM1, TBC1D3D, HOOK2, DYRK3, HLA-L, SIM2, PDE3A, ZGLP1, RP11-384K6.6, TBC1D3L, TCAM1P, SLC25A27, PLEKHH2, RP11-299H22.3, ACAA1, IQCE, ABCA17P, RBM20, LGALS8, OPRD1, FBXW9, ALOXE3,
TTC21A, GTF2IP13, CSF1R, CRY1, PACRGL, YPEL5, ZXDA, RASGEF1C, AFF3, PTPRE, DNHD1, SLC1A6, AVIL, ZSWIM8, CDH23, RP11-261C10.7, RPRML, CFAP69, YJU2B, ANKRD42, IGFN1, SLC49A4, ABCG1, SLC30A3, PELI1,
NEURL3, MAT1A, TXLNB, PPP1R3F, TMEM67, FAM135B, CES1P2, LMBR1L, GPRC5C, SLC37A1, RP11-577H5.1, DRC4, ZBTB45P1, ACTN2, MAP7, ANKRD26P1, GOLGA2P11, SLC13A3, BCAS4, PAQR6, C16orf86, AVPI1, GCDH, BEGAIN, GVQW1,
SIRT7, TCP11L2, ZNF707, ZC3H6, ZNF316, KMT5B, CDK20, CDH15, PGS1, HSPBAP1, TRPV3, ADPRHL1, DUSP15, CD300LB, GEM, SYT5, ZDHHC11, ZNF296, CLCN7, TRIML2, SCN5A, CHKA, RGPD1, RBM24, NBPF26

Down-regulated or lower (250):
SACK1D, CRTAP, KCNJ8, EEF1A1, EIF4G2, GLG1, FICD, RPA1, CDK2, XPO7, SALL2, EZH2, RTN3, SP1, COL12A1, ENSA, SEMA3C, SLC44A1, PDGFC, SLC35A4, ACAD9, NDUFA5, NF2, FAM111B, SKP2,
CDKN1B, TRIB2, COPG1, QPCTL, LTBP1, HSD17B4, APMAP, ALDOC, COX7C, NLGN4X, GRK6, MED20, AP2B1, R3HDM1, UHRF1, CKAP4, UBAP2L, HYOU1, MSRB1, TUBA1C, YWHAE, HJURP, RGS12, KDELR3, RPS14,
PRDX1, SMS, ABL1, LIX1L, TPX2, TUBA1B, PLCE1, BET1L, NDRG3, IQGAP1, ARPIN, SPAG5, CTNNB1, PFKFB4, HSPA5, RGS3, KIF1A, ANXA1, ALDH7A1, ASAH1, PRC1, DTWD2, HNRNPUL2, PHF2, CTSC,
NCAPH, CTDSPL, MIF4GD, DCPS, S100A11, BCL9, CS, RAP2B, CENPA, DPYSL2, MSH6, PNRC2, STAC, STT3A, NCAPD3, C18orf32, MYO5BP3, SPTBN1, HOXC10, ITGA6, ENTPD5, PODXL, AARD, SLC10A7, C1orf174,
SFN, STAG1, TENM3, NCAPD2, AP1M2, EPHX2, KPNB1, DHCR24, DAG1, PKIB, PRRT1, ECI2, CDC42BPA, RRM1, SRI, TUBB4A, CREB3L2, PCDHGB6, BNIP3L, RP11-463D19.2, MYO10, TKFC, PRRC1, ATP5F1A, FDFT1,
PAGR1, CENPO, RAP2A, SEPHS1, GTSE1, SBSN, YWHAH, DDX6, NDUFS2, KCNMB4, AC009302.2, EIF2AK4, TAGLN2, CANX, CNTNAP2, MBNL1, EPRS1, HINT1, OCLN, DSG2, TNC, SQLE, RPS3, NMU, CCNB1,
MAGEA4, SRGAP2D, LPIN1, KHK, GJC1, LMNB1, DPM3, C1GALT1C1, PLCL2, MTMR4, PRKDC, ZBTB12, B4GALT1, ITGB1P1, ATP5MC2, TESMIN, E2F2, ADAR, NFYA, TUBG1, EIF4B, CDC20, ATP8B3, ESPL1, FDPS,
PAFAH1B1, GINS2, PIM1, PRDX2, USP22, FNDC3B, INSIG1, LDHB, TJP1, FNIP2, ACTB, MRPS16, LGALS3BP, FOXM1, CDCA8, SERPINH1, ARID1B, HNRNPL, PDS5B, SRGAP2, HIP1, CDKN3, PIK3C2B, RAPGEF1, CTDSP1,
PEX2, KPNA2, IPO9, CLU, BACE2, FADS1, XPC, ZNF618, TUBB, SSH2, GOLGA3, ARAP3, EDA, MAP1B, CBX2, KLF6, SREBF2, MORF4L2, GLI3, CNTNAP1, SLC27A6, CLTC, EPB41L2, TRAM2, KIF20A,
ZC3HAV1, MEX3B, AC008522.1, LDLR, VDAC3, GTF2H5, DSEL, BMAL2, XRCC6, SNRNP40, WLS, HDGF, SMURF2, SPARC, GOLGA1, HDLBP, CD47, RADX, ATP5F1B, FN1, FUT8, HNRNPUL1, SCRN1, NSD2, FYCO1
